Organism: Homo sapiens
Source: Harmonizome dataset Carcinogenome Chemical Perturbation Carcinogenicity Signatures
Set type: small molecule perturbation
Association: gene-small molecule perturbation associations by differential expression of gene following small molecule perturbation
Measurement: gene expression by L1000 assay

Increased expression (13):
ZNF586, TLR4, NUDT9, PAF1, MELK, KCTD12, BMP4, HCLS1, ZNF134, NXPE3, PINLYP, ZNF551, APOL6

Decreased expression (16):
- KRT14 (keratin 14)
- DNAJA3 (DnaJ heat shock protein family (Hsp40) member A3)
- UFM1 (ubiquitin fold modifier 1)
- TEX10 (testis expressed 10)
- ZDHHC6 (zDHHC palmitoyltransferase 6)
- NPDC1 (neural proliferation, differentiation and control 1)
- DERA (deoxyribose-phosphate aldolase)
- VDAC1 (voltage dependent anion channel 1)
- PPP2R5E (protein phosphatase 2 regulatory subunit B'epsilon)
- CLIC4 (CLIC family member 4)
- GNAS (GNAS complex locus)
- SLC7A5 (solute carrier family 7 member 5)
- TERF2 (telomeric repeat binding factor 2)
- DNAJB6 (DnaJ heat shock protein family (Hsp40) member B6)
- SHOC2 (SHOC2 leucine rich repeat scaffold protein)
- MAP7 (microtubule associated protein 7)

Gene list: CRCGN016_MCF10A.TP53.M_24H:I23
succinic anhydride 33.82 um perturbation at 24 h in MCF10A.TP53.M (Carcinogenome)
